Organism: Rattus norvegicus
Source: Enrichr library DrugMatrix
Set type: genes differentially expressed in rat or human cells and tissues after a compound
Resource: https://ntp.niehs.nih.gov/drugmatrix/

Up-regulated or higher (297):
Abcb11, Acads, Acadvl, Acox1, Acsl4, Acsm2, Acta2, Acy1, Adgre5, Adi1, Adora3, Adtrp, Auh, Agt, Agxt2, Ahcy, Aifm1, Akr1a1, Akr1c14, Akr1d1, Akr7a3, Anxa5, Apoa1, Apoa5, Apoo,
Arrdc2, Asgr2, Atad3a, Atp5f1d, Atp5mc1, Atp5mc2, Atp5mc3, Atp5pb, Atp5po, Atp6ap2, Bag3, Bckdhb, Bola3, Bpnt1, Bri3, Bsg, Btf3, Bzw1, C10h5orf15, C1qbp, Calm2, Calm3, Camk1, Canx, Cavin3,
Cbs, Ccdc47, Cd14, Cd63, Cdo1, Cdv3l1, Cebpa, Cert1, CES5, Cfl1, Chka, Cidea, Cisd1, Cited4, Cltc, Clu, Cmpk1, Cnn3, Cox5a, Cpt1a, Cpt2, Crot, Crym, Cth, Cyb5a,
Cycs, Cyp2c22, Cyp2c6, Cyp3a18, Cyp3a23-3a1, Ddx1, Ddx27, Decr1, Diaph1, Dio1, Dlat, Dnaja2, Dstn, Dus1l, Ebpl, Eef2, Ehhadh, Eif2s1, Eif4a1, Eif4ebp1, Eif5, Enc1, Ephx1, Ephx2, Etf1,
Fabp2, Fahd2a, Fbp1, Fem1b, Fkbp11, Fkbp1a, Ftcd, Gars1, Gda, Gdi2, Gfm1, Ggh, Glod5, Glyatl2, Grpel1, Gstm1, Haao, Hadh, Hadhb, Hao2, Herpud1, Hmga2, Hmgn1, Hnrnpk, Hprt1,
Hrg, Hsd17b2, HSD3B, Hspa8, Hspe1, Iars1, Immt, Inmt, Insig2, Ipo4, Ipo7, Irak1, Isyna1, Itpa, Jagn1, Kat2b, Lamp1, Lcat, Ldhal1, Ldlr, Lifr, Lmcd1, Lurap1l, Macrod1, Mal2,
Mcrip2, Mecr, Mfsd2a, Mphosph8, Mrpl16, Mrpl32, Mrpl9, Mrps12, Mrps30, Mrps35, Mrps9, Naxd, Ncln, Ndufa10l1, Ndufa3, Ndufa5, Ndufb11, Ndufb8, Nedd4, Nedd8, Nek6, Nfe2l2, Nifk, Nlgn2, Nnt,
Nob1, Nop58, Npepl1, Npm1, Nptxr, Nsun2, Nudt4, Ola1, Orm1, Osbpl9, Pawr, Pcbp1, Pcca, Pck1, Pdlim1, Perp, Pex11a, Pfkfb1, Pgam1, Plin3, Pnpla2, Ppa1, Ppm1a, Prdx1, Prkar2a,
Psma1, Psma6, Psmb2, Psmb3, Psmb7, Psmc1, Psmd3, Psmd4, Ptcd3, Rab11a, Rab5if, Rack1, Rad23b, Ranbp1, Reep6, Retreg1, Rexo2, RGD1561181, RGD1563521, Rheb, Rnasek, Rpl10, Rpl10a, Rpl12, Rpl23,
Rpl39, Rpl6, Rps10, Rps11, Rps15, Rps17, Rps19, Rps20, Rps3a, Rps6, Rps8, Rpsa, Rsl1d1, S100g, Sds, Selenop, Selenow, Serpina3n, Slc20a1, Slc22a18, Slc25a20, Slc25a3, Slc25a30, Slc27a2, Slc37a4,
Slc40a1, Slc5a1, Snrpel1, Snw1, Sod2, Sorbs1, Srm, Srsf11, Stard7, Suclg1, Sult2a1, Tacr1, Tcp1, Tgm2, Timm13, Timm23, Tmem14c, Tmem176a, Tmem223, Tmem41a, Tnfrsf12a, Tnfrsf9, Tob2, Tpm4, Tpsb2,
Trappc6a, Tsku, Ttn, Ube2b, Ube2g2, Ubl3, Ubqln1, Ugdh, Ugp2, UGT1A6, Ugt2b15, Uqcrc2, Use1, Usp14, Vdac2, Vdac3, Vegfa, Wdr12, Xylb, Yars1, Ywhah, Zfp354a

Down-regulated or lower (303):
Lhpp, Psmb10, Tmem97, Adh1c, Mrps5, Cela1, Cdh1, Psme1, Ddc, Pmvk, RGD1565889, Gstt3, Cyp2c11, Itih3, Smpd1, C9, Carhsp1, Stac3, Rarres2, Slc22a7, Serp1, Cd74, Tln2, Echdc2, Tram1,
Ypel3, Mrpl27, RGD1565157, Msmo1, Asic3, C1qb, Pon1, C1s, Pdia4, Rbp1, Apoc1, Cyp1a2, Cd302, Adipor2, Mrps23, Hp, Slc19a2, Icam1, Gc, Cpn1, Ankrd13c, Fetub, Hspa5, Csrp1, Idi1,
Ppdpf, St3gal6, Tyrobp, Ces1c, Prdx4, Stmn1, Dcxr, Arap1, Abcc6, Upb1, Pbld1, A2m, Nop10, Katnbl1, Fads2, Atp6v0b, Rab38, Tmt1a, Pts, Sult1e1, Hsd17b10, Sult1a1, Cyp4f6, Psmb9, Nit1,
Map2k5, Fcna, Dpys, Fdft1, Ip6k1, Tsc22d1, Prph, Tmem256, Pklr, Acadm, Comt, Cyp2e1, Popdc2, Lypla1, Alb, Vkorc1, Tmem150a, Ldha, Pdia5, Rnls, Pc, Nsdhl, Eif2s2, Cfi, Srd5a1,
H1f0, Tat, Smim14, C1qc, Plg, Slc6a13, Abi1, Mvd, Psmb4, Snrnp25, Amacr, Rnase4, Sc5d, Prpsap2, Kmo, Fabp7, Ang, Uqcrh, Hsd17b6, Swi5, Stmp1, Eef1b2, Gjb1, C4bpb, Stt3b,
Pxmp2, LOC100125365, C1qa, Cox7b, Alad, RT1-Da, Rdh7, Tspan31, Grhpr, Son, Cpb2, Jun, Cyp51, Echdc1, Oaf, Serpina3m, Sypl1, Ca3, Mgat4b, Pttg1ip, Cxcl12, Zfand6, Bkgd, Rdh5, Khk,
Cops4, Dram2, Tmem218, Acss2, Rcl1, Mat1a, Amfr, Tst, Ebp, Fcgrt, Prodh2, Zfp36l1, G6pc1, Os9, Sephs2, Fmo1, Pkig, Pdia3, Etfb, Serping1, Slc10a1, Sdc2, Rcbtb2, Gucy1b2, Pgap6,
Sts, Fgb, Sod1, Sar1b, Yipf1, Ninj1, Lamtor1, Sparc, Dnajc3, Nt5e, Tmbim6, Pecr, Itih4, Slco2b1, Abca8a, Ndufb10, Urah, Stat2, Ier2, Reln, Hsd3b7, Cyp2a2, Gk, F10, Il1rap,
Wfdc2, Pacc1, Apoa2, Pah, Igfbp3, Kank1, Vtn, Apoe, Prkd3, Glul, Dhrs3, Fth1, C4bpa, Plpp3, Tbca, Pnp, Fads1, Fabp1, Acsl1, Urod, Ran, C3, Npc2, Gadd45a, Col18a1,
Pabir1, Lipc, Slc39a8, Alas2, Rida, Prodh1, Slc22a1, Apcs, Dynlt3, Csad, Gnmt, Ethe1, Tubb4b, Copz1, LOC120101643, Il33, Tpt1, Ibsp, Gsta2, Napa, Smad5, Cp, Nrep, Rpl35a, Aldh3a2,
Nupr1, Gbe1, Cxxc5, Serf2, Pigr, Dhtkd1, Anapc11, Ccl6, C2, Hacd2, Hmgcs1, G0s2, Erp29, Ube2l6, Dnase1l3, Tmem53, Shmt2, Cxcl9, Coq9, Serpina11, Cbfb, Dgat2, Gsta3, Rnaset2, Aldh6a1,
Aif1, Pdcd2, Mgst1, Gamt, Slpi, Cyp7a1, Avpr1a, Ctsc, Mpc1, Samm50, Rab17, Retsat, Tm4sf4, Cggbp1, Sert1, Manf, Isca2, Serpina10, Acaa2, Lrp1, Osgin1, Serpind1, Scarb1, Fgfr2, Ctsh,
RGD1564906, Depp1, Dpagt1

Gene set: Norethindrone Acetate-125 mg/kg in Corn Oil-Rat-Liver-3d
